# GSE110178 5 V 0 TRANYLCYPROMINE MOUSE

Organism: Mus musculus
Source: Enrichr library RummaGEO DrugPerturbations 2025
Set type: genes differentially expressed after treatment with a drug or compound
Resource: https://rummageo.com/

Up-regulated or higher (959):
FTL, Arhgap15, Zeb2, Atp6ap1, Pou6f1, Clec5a, Stard9, Hp, Tfec, Slc49a4, Polm, Lsp1, Gda, Tapbp, Gadd45a, Slc15a3, Mapk7, Ykt6, ZNF221, Septin1, Selenon, Pla2g15, Piga, G6pdx, Nlrc4,
Arrdc4, Adss1, Alas1, Mr1, Dhdh, Arhgdib, Sigirr, Tmem268, Anxa1, E2f2, Emp3, Wdfy2, Gusb, Pbxip1, Tmem50a, Mapk3, Olfml2b, Vsir, Gsr, Rab5c, Pik3r6, Bace1, Isg20, Ldlrap1, Abcd1,
Cilk1, Prdx5, Clec12a, Flot2, Sirt2, Il6ra, Gpx3, Cmtm3, Ttc12, Fkbp14, St7, Rab8a, Man2b2, Mdh1, Pctp, Maml1, Cd37, Hebp1, Nbeal2, Pnkp, Zfp57, Gm2a, Cxcr4, Jak1, Ccm2l,
Fmnl1, Ncf1, Mfge8, Myo1f, Rcbtb1, Nlrx1, Emilin2, Ankrd55, Surf4, Gngt2, Vim, Tmem50b, Rab5b, Phactr2, Arhgap4, Agpat3, Gca, Sfxn3, Agap2, Npl, Tmx4, Ctps2, Bmx, Ctsc, Laptm5,
Hmox2, Cbx6, Cela1, Tnfrsf1a, Slc44a2, Irf5, Casp8, Hoxb4, Tnfrsf13b, Cd24a, Fbxl2, Depdc1b, Cpne2, Gsdmd, Slc48a1, Sbno2, Macir, Tapt1, Cfap57, Ripk1, Arpc5, Arel1, Slc18a1, Scly, Entpd1,
Rbfox2, Cebpd, Mpp1, Add1, Bcat2, Prkag2, M6pr, Phaf1, Bin1, Snx2, Man1a, Nuak2, Ppp2r3a, Lima1, Ncf2, Cnn2, Rspo1, Asap1, Ica1, Fam167b, Arhgap31, Runx1, Mpnd, Mtss1, Tmbim6,
Ptch1, Apaf1, Rin3, Aifm2, Aldh1b1, Zfp516, Man2b1, Tmem98, Npc2, Cst7, Flna, B2m, Cd82, Il16, Deptor, Zc3h12d, Fxyd5, Trappc10, Rassf5, Ripor2, Gmfg, Tspan32, Gba1, St14, Vps18,
Abraxas2, Tmem106c, Grina, Sting1, Trh, Ltbr, Tor4a, Efhd2, Pik3cd, Arl11, Tcp11l1, Ctbs, Mospd3, Thy1, Ucp2, Il2rg, Cldn15, Chst12, Pou2f2, S100a11, Jup, Ffar2, Usp44, Irf8, Ckb,
Fuca1, Hcst, Pak3, Itm2c, Adgre5, Jmjd8, Pgam1, Nat8l, Csf3r, Emilin1, Ipcef1, Lat2, Rgl1, Pdia6, Mxi1, Osbpl9, F13a1, Acsf2, Abr, Pnp, Socs3, Rhog, Galnt3, Ago4, Sema4a,
Ifit2, Pcdhgc3, Arsb, Insl6, Igsf6, Gng2, Iqsec2, Plekhb2, Susd5, Sgms2, N4bp2l1, Mgst1, Nt5e, Miga1, Vav1, Ifnar2, Xdh, Sord, Cast, Cradd, Tm7sf3, Stt3b, Klf3, Ptafr, Dhdds, Peli2,
Sash1, Ppp1r21, Ehbp1, Ncf4, Tbcel, Ttc21b, Themis2, Map2k4, Arid3a, Mapk14, Pdia4, Unc93b1, APOBEC3H, Ero1b, Cd53, Jak2, Sash3, Ermp1, Dennd11, Exoc6b, Tbc1d20, Tcirg1, C1galt1c1, Neurl1a, Nrg2,
Creb3, Prex1, Rab24, Napsa, Rgs19, Ripk2, Mob3b, Abcc3, Mief2, Rcsd1, Itm2b, Gnb5, Lcn2, Sh3bp5, Pcdha8, Hsdl2, Mitf, Gmip, Ptprj, Glb1, Adissp, Capg, Tnfaip8l2, Gnai2, Cmtm6,
Esyt1, Cish, Itgb2, Mogat2, Pag1, Snx10, Rab23, Dmxl2, Slc17a9, Ubash3a, Lmbr1l, Ugp2, Sft2d2, Galm, Elane, Itgam, Ccdc88b, Slc25a45, Itsn1, Plxnd1, Trpm2, Tmem273, Nagk, Slc2a6, Snx7,
Prkcd, Kdelr3, Arl5c, Bckdha, Tmem40, Sirt7, S1pr3, Pdia3, Mgat4a, Gclm, P2ry13, Dlg4, Flot1, Ccm2, Dixdc1, Il10ra, Noct, Asf1b, Pigs, Dnajb11, Ttc7, B4galnt4, Nrg4, Kif1c, Dock9,
Gfi1, Tifab, Ly6e, Pxk, Atp6v1a, Amot, Sh3bp1, Sema4b, Lbh, Megf9, Traf3ip3, Lcp2, Cdk2ap2, Pmm2, Rnf217, Rbms1, Ints12, Slc49a3, Ankrd44, Lpin1, Tlr2, Plcxd2, Scp2, Tmsb10, Psme4,
Kctd17, Pygb, Sltm, Orai1, Sipa1, Fgd4, Fnbp1l, Susd1, Khk, Siae, Slc35b4, Rin2, Rassf4, Igsf8, Zcchc3, Adipor2, Slc66a2, Aldoc, Pkm, Tifa, KIAA0040, Sem1, Phf19, Ly9, Olr1, Abhd5,
Tlr8, Scpep1, Lgals3bp, Cfp, Fcer1g, Znfx1, Selenop, Lrg1, Ifih1, Nfe2, Mtmr3, Hpse, Pcdha6, B4galnt1, Atp13a2, Col11a2, Acaa2, Tbc1d8, As3mt, Ctsz, Cd274, Hsdl1, Slc50a1, Cntnap1, Myd88,
Slpi, Cdc42bpb, Snap29, Birc2, Dio2, Mcfd2, Dennd1c, Msr1, Rogdi, Matk, Ebi3, Clec4d, Tmem38b, Naga, Qsox1, Plac8, Tmem71, Irag2, Tbc1d2b, Ifi30, Sirpa, Fes, Aph1b, Adcy7, Plin3,
Rell1, Parp14, Rps6ka1, Tmem108, Sytl1, Bcl11b, Kremen1, Pycr2, Myo1d, Dgat1, Rab32, Acsl1, Msra, Stx7, Phyh, Os9, Idua, Lipg, Mlkl, Ptpn6, Slc38a7, Ccr10, Hpgd, Lasp1, Prickle3,
Fam234a, Dpagt1, Stk10, Esd, Tmem229b, Irak4, Dap, Slc8b1, Ap5z1, Cybb, Lhfpl1, Stat1, Rnf157, Galc, Grk2, Mmp19, Card6, Cant1, Dnajc6, Hexa, Mylk, Trerf1, Sqor, P4hb, Psd4,
Plekhm1, Rab11fip3, Pxylp1, Rnase4, Ntng2, Eif4e3, Twf2, Slc35c1, B3gnt3, Anxa6, App, Becn1, Hvcn1, Tle5, Stom, Iqsec1, Abcc1, Hspa5, Arhgap9, Selenom, Slco4a1, Tnfaip1, Pnpla7, Was, S100a6,
Pgd, Plppr3, Trim6, Tasl, Por, Sun2, Cpq, Ada, Tyrobp, Ugdh, Timp2, Cln8, Dtx3l, Plaur, Coro1a, Mtf1, Pram1, Vcan, Idh1, Sesn3, Mat2b, Smim14, Tfe3, S100a8, Hcls1,
Glmp, Myo1g, Map3k3, Lrp10, Myo15b, Atp2a3, Cnpy3, Mgst2, Srxn1, Tmem143, Dstn, Spi1, Lyl1, Vdr, Rgs3, Mtus1, Lipa, Atp6v0c, Tmem154, Coro7, Arhgef6, Pcdh17, Tpra1, Cstb, Pls3,
Tmem205, Sp100, Agtrap, Gnpda1, Apobr, Cd200r1, Blvra, Nfam1, Mboat7, Tcn2, Aldh2, Sgsh, Clstn1, Xtbd1, Il18rap, Tecpr1, Snap23, Btla, Scarb2, Efr3a, Chmp2a, Cndp2, Gas7, Anxa2, Adipor1,
Pigq, Slc9a1, Ikbke, Rnd1, Tmed3, Map4, Zdhhc9, Rac2, Ttc21a, Acy1, Dnajc3, Vmp1, Psmb9, Kdm7a, Tbc1d10c, Evi2b, Fhip1b, Fut8, Mmp2, Atp8b4, Creg1, Pwwp2b, Lpcat2, Man1c1, Cd276,
Pim2, Prss57, Hsp90b1, Glipr2, Padi4, Milr1, Slc39a4, Msrb1, Erich5, Ostm1, Tgif1, Col4a2, Arl8b, Copb2, Pde8a, Tmsb4x, Mip, Rilpl2, Gla, Dmkn, Prrc1, Slc40a1, Snapin, Cttnbp2, Slc26a1,
Mindy1, Gck, Map4k2, Acot11, Elovl7, Il13ra1, Ifngr1, Pkn1, Mical2, Pstpip1, Gltp, Mfsd1, Pde7a, Aldh1l1, Oxr1, Tspoap1, Chpf2, Fkbp15, Ostf1, Abcd2, Elf1, Slc16a3, Psap, Cebpa, Pgcka1, Trem1,
Il1rl2, Hk3, Nucb1, Nqo2, Dhrs3, Lrp5, Ddhd1, Tnfsf14, Bcl3, Aebp1, Mfsd6, Tlr4, Ptgr1, Alox5ap, Taldo1, Ifngr2, Vps26c, Ccr1, Rapgef5, Tgfbr2, Tmed10, Manf, Lamb3, HLA-DOB, Rara,
Myo7a, Hsd17b11, Atp1a3, Cd180, Usp25, Pcyox1l, Ap5b1, Plau, Pecam1, Adgrg3, Fads6, Cyth1, Cytip, Rfxank, Rab11fip4, Dgka, Tnni2, Evl, Pgap2, Lamtor2, Itpr3, Nagpa, Ctsd, Zbtb7b, Il6st, P2rx1,
Akna, Sla, Rab27a, Ablim1, Litaf, Cd84, Eif2ak3, Bltp3b, Mtfr2, Cd38, Crot, Sel1l, Dennd2d, Hip1r, Stk24, Ap2s1, Abcb1b, Trpv2, Ethe1, Adam15, Lamp1, Ambp, Itgb5, Cyb561a3, Gns,
Scarf1, Maged1, Xbp1, Tuba1a, Acox3, Naglu, Gpsm3, Vipas39, Uba7, Glce, B4galt1, St3gal2, Tmc4, Ptpre, Slc25a12, Atrnl1, Pik3ap1, Atp6v1b2, Sort1, Ralb, Sidt2, Ctsg, Soat1, Rgsl1, Nemp1,
Fgd6, Lamp2, Calu, Prr13, Zfp287, Fbxl5, Glrx, Anxa3, Myl10, Snx20, Anxa5, Ift80, Ptgs1, Leprot, F10, Rnasel, Dnajc10, Abca7, Sec24d, Rhoj, Pnpla2, Arg2, Slc7a7, Gak, Pim1,
Hopx, Ehhadh, Lbp, Spata13, Plcb2, Trim26, Pcyox1, Gabarapl1, Fcgrt, Ggta1, Igfbp4, Aga, Atg14, Adgrl4, Itpripl2, Calr, Palm, Glipr1, Limd2, Rnpep, Ctsb, Pstpip2, Gapt, Praf2, Bin3, Shisa5,
Arrb2, Pld3, Ccn3, Gorasp1, Capn1, Cdh23, Bak1, Dram1, Plin2, Rab31, Hnmt, Fnbp1, Mknk1, Pld4, Rassf3, Tnfaip2, Rgs8, Olfm1, Fam110c, Camta2, Pitpnm1, Bdh1, Rsu1, Arhgap24, Samhd1,
Sdf2l1, Aacs, Dok2, Stx8, Aldh3b1, Tcf19, Psmb10, Fgd2, Prune2, P2rx3, Depdc7, Yipf1, Sh3kbp1, Cd68, Mbp, Tnfrsf1b, Txndc16, Tbc1d2, Arhgef18, Hs1bp3, Pglyrp1, Erap1, Rhou, Pdcd4, Ccdc80,
Sell, Camsap2, Tlr7, B3gnt8, Clec7a, Retreg3, Thsd1, Hsd3b7, Mroh1, Snrk, Shc1, Fermt3, Ppm1h, Lrrc25, Abhd2, Ece1, Nucb2, Net1, Cd52, Csf1, Cracr2a, Arhgef11, Dgat2, Slc37a3, Mkrn1,
Paox, Arhgap27, Plekha2, Mtm1, Ift46, Prtn3, Pon3, Pi16, Ebp, Grn, Degs1, Tbxas1, Amz1, Scamp1, Cd33, Secisbp2l, Cd14, Stambpl1, Myadm, Six1, Pik3cg, Aplp2, Uck2, Gpr160, Rasgrp2,
Sgk3, Dipk1a, Glul, Abhd4, Abhd14b, Sec31a, Dgkd, Icam1, Exoc2, Dock1, Ctsa, Cd22, Nub1, Pgap6, Pygl, Chn2, Add3, Msn, Smap2, Cyba, Pdk1, Tmem150b, Hao1, Dennd3, Camk2d,
Ubl3, Cebpb, Entrep3, Lrrk2

Down-regulated or lower (1554):
2900026A02Rik, 4833439L19Rik, Aars2, Aatf, Abcb6, Abce1, Abcf1, Abl1, Abl2, Acadl, Actg1, Actl6a, Actr1b, Adamts20, Adamts3, Adcy6, Add2, Adgra2, Adgra3, Adgrg1, Adgrg6, Adgrl1, Adgrl2, Adrm1, Adsl,
Aebp2, Aen, Afap1l1, Aff3, Agpat4, Ahctf1, Ahcy, Ahdc1, Ahi1, Ahnak, Ahsg, Aimp1, Ak1, Ak2, Ak4, Ak6, Akap8, Akap8l, Akt3, Aldh16a1, Aldh1a3, Aldh1l2, Alg10, Alg2, Als2,
Alyref, Amer1, Amfr, Anapc7, Ank, Ank3, Ankle1, Ankrd10, Ankrd27, Anks6, Ap2b1, Apex1, Aplp1, Apoo, Appbp2, Arap2, Arfgap2, Arfgef3, Arhgap23, Arhgap28, Arhgap29, Arhgap32, Arhgap35, Arhgap6, Arhgef17,
Arid2, Arih2, Arl6, Armcx2, Asb1, Asns, Asxl3, Atg12, Atic, Atmin, Atp10a, Atp23, Atp5f1a, Atp5f1b, Atp5mc1, Atp5mc3, Atp5mk, Auts2, B3galnt2, B4galnt3, B4galt4, B9d1, Bag2, Bag6, Banf1,
Basp1, Bbs1, Bcar3, Bcl2, Bcl2l13, Bcl7a, Bcl7c, Bclaf1, Bdp1, Bend3, Bend4, Bex3, Bltp3a, Bmp1, Bms1, Bod1, Bop1, Brd3, Brd8, Brinp1, Brix1, Brpf3, Btaf1, Btbd1, Bub1b,
Bzw1, C1qbp, C1qtnf6, C2cd5, Ca2, Ca8, Cactin, Cacybp, Cad, Calml4, Camsap3, Cand1, Cand2, Capn10, Capn5, Carmil2, Casc3, Cavin1, Cbx1, Cbx5, Ccdc102a, Ccdc137, Ccdc25, Ccdc8, Ccdc85c,
Ccdc86, Ccdc88a, Ccne1, Ccnl1, Ccnl2, Ccr2, Cct2, Cct3, Cct4, Cct5, Cct6a, Cct7, Cct8, Cd151, Cd200, Cd27, Cd320, Cd34, Cd48, Cd55, Cdc123, Cdc14b, Cdc20, Cdc23, Cdc25a,
Cdc27, Cdc37, Cdc42bpa, Cdh2, Cdh3, Cdh9, Cdk1, Cdk16, Cdk17, Cdk2ap1, Cdk4, Cdk8, Cdkl5, Cdkn2b, Cdv3, Celf1, Celsr1, Celsr2, Cenpn, Cenpp, Cenpv, Cep170, Cep83, Cercam, Cers4,
Cfap20, Cfap20dc, Cfap298, Cfap36, Chaf1a, Champ1, Chchd3, Chchd4, Chst11, Ciapin1, Cibar1, Cip2a, Cirbp, Clcn6, Cldn12, Clic4, Clnk, Cma1, Cmtm4, Cnbp, Cnn3, Cnrip1, Col13a1, Col18a1, Col1a2,
Col4a1, Col6a3, Cops3, Cops4, Cops7a, Cpeb2, Cps1, Cpsf4, Cracd, Creb5, Crip1, Crip2, Crispld2, Crk, Cry1, Cse1l, Csgalnact1, Csnk1e, Csnk2a2, Csrp3, Ctdspl, Ctnnal1, Ctnnb1, Ctps1, Ctr9,
Ctsl, Ctxn1, Cul1, Cul5, Cul7, Cux1, Cxxc1, Cxxc5, Cyc1, Cyp51, Czib, D630045J12Rik, Dact2, Dag1, Dapp1, Dazap1, Dbn1, Dcaf15, Dcaf4, Dcaf6, Dcakd, Dclk2, Dcph1, Dctd, Ddah2,
Ddb1, Ddx1, Ddx18, Ddx21, Ddx27, Ddx31, Ddx39a, Ddx39b, Ddx4, Ddx51, Decr1, Depp1, Desi2, Dgcr8, Dgkh, Dhx15, Dhx33, Dip2c, Diras2, Dis3, Dkc1, Dkk2, Dlg3, Dlk1, Dmtf1,
Dmwd, Dnaaf5, Dnaja1, Dnajb1, Dnajc1, Dnajc11, Dnajc2, Dnajc21, Dnajc9, Dnase2b, Dnm1l, Dnmt3a, Dnmt3b, Dnttip2, Dolk, Dot1l, Dpf2, Dspp, Dstyk, Dtl, Dtna, Dtnbp1, Dtx4, Dusp18, Dusp4,
Dut, Dvl1, Dysf, E2f4, Ebna1bp2, Ecd, Ecsit, Ednra, Eef1b2, Eef1d, Eef1g, Eef2k, Eftud2, Egln2, Egln3, Eid2, Eif1ad, Eif2b3, Eif2b5, Eif2s2, EIF2S3, Eif3b, Eif3d, Eif3e, Eif3g,
Eif3i, Eif3m, Eif4a3, Eif4b, Eif4g1, Eif4h, Eif5a, Eif6, Elac2, Elf2, Elp4, Elp5, Emc8, Emid1, Eml4, Eml5, Eno2, Entrep1, Hlf, Epb41, Epb41l1, Epb41l5, Epcip, Epdr1, Epha3,
Epha7, Eprs1, Erh, Erich2, Erlin2, Esam, Esrp2, Etaa1, Erf, Etnk2, Ewsr1, Exo1, Exosc2, Exosc3, Exosc8, Eya2, Ezh2, F2r, F2rl3, Faap100, Fads1, Fads2, Fads3, Faf1, Fam133b,
Fam171a1, Fam171a2, Fam174b, Fam20b, Fam216a, Fam32a, Fam50a, Fancb, Fance, Far2, Farsa, Fbl, Fbn2, Fbxl12, Fbxl19, Fbxo10, Fbxo3, Fbxo45, Fbxo7, Fbxw8, Fem1b, Fev, Fgd1, Fgf15, Fgf3,
Fhl2, Fip1l1, Fkbp10, Fkbp3, Fkbp4, Flcn, Flrt2, Flt1, Flt3, Focad, Foxc1, Foxp1, Frem2, Frmpd1, Ftsj3, Fubp1, Fubp3, Fuz, Fxr2, Fyn, Fyttd1, Fzd4, Fzd5, G3bp1, Gabpb1,
Gars1, Gart, Gas2l1, Gas2l3, Gas6, Gask1b, Gata2, Gatad2a, Gch1, Gcnt4, Gemin5, Gemin8, Get4, Gfpt1, Gimap1, Gja1, Gle1, Glis2, Glp1r, Glrx3, Glt8d1, Gmnn, Gmpr, Gmps, Gna14,
Gnas, Gnl1, Gnl3, Golm1, Golt1b, Gp1ba, Gpam, Gpc1, Gpc3, Gpn3, Gpr12, Gpr161, Gpr39, Gprasp3, Gria2, Grik5, Grk3, Grm4, Grm6, Grsf1, Grwd1, Gsn, Gspt1, Gtf2e2, Gtf2h3,
Gtf2i, Gtf3c4, Gtf3c6, Gtpbp6, Gulp1, Gzmb, H1f10, Hadh, Hars1, Haspin, Hat1, Haus1, Hax1, Hbs1l, Hdac2, Hdac3, Hdgf, Hdgfl2, Heatr3, Hebp2, Hdc, Hectd2, Hes1, Hes6, Hgh1,
Hic2, Higd1a, Hinfp, Hirip3, Hmces, Hmga2, Hmgb3, Hmgn1, Hmgn2, Hnrnpdl, Hnrnpf, Hnrnpk, Hnrnpl, Homer2, Homer3, Hook2, Hoxa10, Hoxa11, Hoxa3, Hoxa5, Hoxa7, Hpn, Hras, Hs3st5, Hsbp1,
Hsd17b12, Hsp90aa1, Hsp90ab1, Hspa12b, Hspa14, Hspa4, Hspa4l, Hspa9, Hspd1, Hspe1, Htr1b, Htra3, Hycc1, Iars1, Iars2, Id2, Ide, Idh3g, Iffo1, Ifrd2, Ift81, Igf2r, Igfbp5, Igfbp7, Ikzf2,
Il12rb2, Il1rl1, Il5, Ilf2, Ilf3, Ilkap, Impact, Impdh2, Ing2, Inka1, Inpp4b, Inpp5b, Inppl1, Insm1, Ints10, Ints7, Ints8, Ipo11, Ipo4, Ipo5, Ipo9, Iqgap2, Irs1, Irs2, Isg20l2,
Isoc1, Isy1, Isyna1, Itga2b, Itga8, Itgae, Itm2a, Itpkc, Jade1, Jade3, Jag1, Kank2, Kansl1l, Kars1, Kat7, Kcmf1, Kcnk10, Kcnk2, Kcnk5, Kcnn4, Kctd15, Kctd3, Kctd5, Kctd8, Kdm1a,
Kdm3a, Kdm4b, Khdrbs3, Khsrp, Kidins220, Kif13a, Kif21a, Kif7, Kifbp, Kit, Klc2, Klf16, Klhdc3, Klhl22, Klhl23, Klhl3, Kpna3, Kpnb1, Krabd3, Krit1, Krt9, Kti12, Ktn1, Kynu, L2hgdh,
L3mbtl2, Lama5, Lamc1, Lamtor3, Lancl1, Lap3, Large1, Large2, Larp7, Las1l, Leo1, Lgals9, Lif, Lig1, Lig3, Lix1l, Llgl1, Lmnb1, Lonp1, Lonrf3, Lpar1, Lpar2, Lpin2, Lratd1, Lrfn4,
Lrguk, Lrp1, Lrrc1, Lrrc23, Lrrc38, Lrrfip2, Lrwd1, Lsm14b, Lss, Ltbp1, Ltbp3, Lyar, Lypd6, Lypd6b, Lyrm4, Lyset, Lztfl1, Lzts2, Maco1, Macrod2, Macroh2a1, Macroh2a2, Mad1l1, Mad2l1, Maea,
Magohb, Maml3, Map3k7, Map7, Mapk8ip1, Mapre1, Marchf9, Marcksl1, Mark3, Mars1, Mars2, Mast2, Mast4, Mat2a, Maz, Pcm1, Mboat2, Mbtd1, Mchr1, Mcm10, Mcm2, Mcm5, Mcm7, Mcm9, Mctp2,
Mdfi, Mdfic, Mdga1, Mdh2, Mdm4, Mecp2, Med22, Med24, Med9, Meis2, Mettl13, Mettl16, Mex3a, Mex3b, Mex3c, Mgat4b, Mgat5, Mgmt, Micos10, Mif, Miip, Minpp1, Mios, Mlec, Mlf2,
Mllt1, Mllt10, Mllt3, Mlst8, Morf4l2, Mospd2, Mov10, Mpg, Mphosph10, Mrgbp, Mroh2a, Mrpl16, Mrpl28, Mrpl49, Mrps22, Mrps23, Mrps26, Mrps28, Mrps7, Mrto4, Ms4a2, Msh2, Msh6, Msi2, Msrb2,
Msto1, Mta1, Mta2, Mtap, Mtcl1, Mtfr1, Mthfd1, Mthfd2, Mtrex, Mtss2, Muc13, Myb, Mybbp1a, Mybpc1, Mycn, Myct1, Myo16, Myo1c, Myo1e, Myo9a, Myorg, Naa10, Naa60, Nab2, Nabp2, Nacc1,
Nae1, Nalf1, Nap1l1, Nap1l4, Nars1, Nasp, Nat10, Nbea, Ncam1, Ncapd2, Ncbp1, Nck2, Nckap1, Ncs1, Nde1, Ndrg3, Ndufs1, Ndufv1, Nectin3, Nelfa, Nelfcd, Nes, Nfatc3, Nfix, Nfkb2,
Nfx1, Ngly1, Nhlrc2, Nhp2, Nhsl1, Nifk, Ninl, Nle1, Nlrc3, Nmd3, Nme3, Nmnat2, Nmnat3, Nmt2, Noa1, Nob1, Noc2l, Noc3l, Noc4l, Nol10, Nol11, Nol4, Nol4l, Nol6, Nol9,
Nolc1, Nop10, Nop14, Nop16, Nop2, Nop56, Nop58, Nopchap1, Npepl1, Nphp1, Npm1, Npm3, Nppb, Nr2f6, Nrgn, Nrip1, Nsd2, Nsun2, Nt5c3b, Nt5dc1, Nt5dc3, Ntn4, Nuak1, Nucleolin, Nudt16l1,
Nudt21, Nudt5, Nup107, Nup133, Nup205, Nup37, Nup43, Nup85, Nutf2, Nvl, Nwd1, Nxf1, Nxph1, Nynrin, Odc1, Olfm3, Opa3, Ophn1, Orc2, Orc6, Ormdl3, Osgep, Otub2, Otud4, Oxct1,
Oxnad1, P2ry1, Pa2g4, Pabpc4, Pabpn1, Padi2, Paip2, Pak4, Pakap, Pan3, Papola, Pard3, Parn, Parvb, Patz1, Pawr, Paxbp1, Pbdc1, Pbx2, Pcbd1, Pcbp2, Pcdh7, Pcdh9, Pcdhb15, Pcgf2,
Pcnx1, Pdap1, Pdcd11, Pdcd5, Pdgfc, Pdgfrb, Pdxp, Pear1, Pebp1, Per1, Per2, Per3, Perp, Pes1, Pex5, Pex6, Pfas, Pfkl, Pfkm, Pgam5, Pgap4, Pglyrp2, Pgrmc1, Pgrmc2, Phb2,
Phc1, Phf10, Phf14, Phf23, Phka2, Phkb, Phlda3, Phldb1, Phlpp1, Phpt1, Phtf1, Phtf2, Pi4k2b, Pik3c2b, Pik3r1, Pin1, Pip4k2a, Pip5k1b, Pitpnm2, Pitrm1, Pja2, Pkn2, Pkn3, Pkp4, Pla2g6,
Plcb3, Plcg1, Plek, Plekha5, Plekha7, Plk4, Plod1, Plpbp, Plscr2, Plxdc2, Plxna1, Pmepa1, Pmpca, Pmpcb, Pnn, Podxl, Pogk, Pogz, Pola2, Pold1, Poldip2, Pole3, Rpa2, Polr1b, Polr1c, Polr2c,
Polr2d, Polr2e, Polr2m, Polr3f, POM121C, Pou3f2, Ppa1, Ppa2, Ppan, Ppat, Ppic, Ppid, Ppie, Ppif, Ppm1e, Ppp1r12b, Ppp1r13b, Ppp1r14b, Ppp1r14c, Ppp1r15a, Ppp1r7, Ppp2r5d, Ppp4r1, Ppp5c, Pprc1,
Pqbp1, Prdx3, Prelid2, Prickle1, Prkaa2, Prkab1, Prkab2, Prkaca, Prkca, Prkrip1, Prmt1, Prmt3, Prmt5, Prmt7, Procr, Prpf19, Prpf3, Prpf40b, Prps1, Prps2, Prtg, Prxl2a, Psat1, Psd3, Psmc2,
Psmc5, Psmd1, Psmd11, Psmd2, Psmd7, Psmd8, Psme3, Ptbp1, Ptcd3, Ptger3, Ptgis, Ptgr3, Ptov1, Ptp4a3, Ptpa, Ptpn11, Ptpn7, Ptprcap, Ptprk, Ptprn, Puf60, Pus7, Pwp2, Tns1, Qars1,
Qrich1, R3hcc1, R3hdm1, Rab37, Rab38, Rabep1, Rabgap1, Rabgap1l, Rabggtb, Rabl6, Rad51ap1, Rad54l2, Rae1, Rai14, Ralgps2, Ranbp1, Rangrf, Rassf8, Rbbp4, Rbbp7, Rbm10, Rbm19, Rbm28, Rbm38, Rbm39,
Rbpms, Rbpms2, Rcn1, Rcc1, Rcc1l, Rcc2, Rchy1, Rcor2, Rdh10, Rdh11, Recql4, Reep5, Repin1, Rerg, Rev1, Rfc3, Rfc4, Rfc5, Rgl2, Rgs12, Rhobtb3, Rhot1, Ripor1, Rlf, Rnase12,
Rnaseh2b, Rnf126, Rnf141, Rnf144a, Rnf150, Rnf187, Rnf8, Rnps1, Rpap3, Rpf2, Rpgr, Rpl21, Rpl22l1, Rprd1b, Rps20, Rps27l, Rraga, Rrm1, Rrn3, Rrp12, Rrp8, Rrp9, Rsad1, Rsl1d1, Rsl24d1,
Rttn, Rundc3b, Runx2, Ruvbl1, Ruvbl2, Ryk, S100pbp, Sae1, Sall2, Samd14, Samd4b, Samd5, Sapcd1, Sardh, Sart3, Satb1, Sbk1, Scaf1, Scaf8, Sccpdh, Scin, Sdad1, Sec14l2, Sec61a2, Senp3,
Senp6, Sepsecs, Septin11, SERF1B, Serinc5, Serpinb10, Serpinb2, Serpinb7, Serpine2, Serpinf1, Setd1a, Setd7, Setdb1, Sez6l, Sf3a1, Sf3a3, Sfmbt2, Sgcb, Sgk1, Sh3bgrl2, Sh3pxd2a, Shank3, Shf, Shmt1, Shmt2,
Sin3b, Sinhcaf, Six5, Skp2, Slain1, Slc11a2, Slc12a2, Slc16a1, Slc16a10, Slc16a6, Slc19a2, Slc1a4, Slc20a1, Slc20a2, Slc22a17, Slc22a3, Slc24a2, Slc25a17, Slc25a23, Slc25a3, Slc25a33, Slc25a5, Slc29a1, Slc30a2, Slc30a4,
Slc30a9, Slc38a1, Slc39a10, Slc40a1, Slc43a1, Slc45a3, Slc4a7, Slc5a3, Slc7a3, Slc7a1, Slc7a6, Slc7a6os, Slc7a8, Slc9a9, Slitrk2, Smad1, Smad5, Smarca5, Smarcb1, Smarcc1, Smarcd1, Smc3, Smg7, Smoc1, Smo, Smox, Smpd3,
Smpd4, Smu1, Smurf1, Smurf2, Smyd5, Snapc4, Snrnp40, Snrpa1, Snrpb, Snrpd2, Snrpg, Snu13, Snx24, Socs5, Socs6, Sod2, Sox12, Sox13, Sox5, Spag9, Sparc, Spata18, Spata24, Spata6, Spats2,
Spc24, Spin4, Spink4, Spire1, Spns1, Spns2, Sppl3, Spred1, Spry1, Spry2, Spry4, Srm, Srpk1, Srprb, Srrm1, Srsf4, Srsf5, Srsf7, Ssb, Ssrp1, Ssx2ip, St3gal1, Stard7, Stat5a, Stau2,
Steap3, Stip1, Stk35, Stk39, Stk40, Stmn1, Stoml2, Ston2, Strap, Strbp, Strn4, Stub1, Stxbp1, Stxbp4, Sub1, Suds3, Sugp2, Supt16, Surf2, Swi5, Syce2, Syde2, Syngap1, Syngr1, Synpo2,
Sytl5, Tada1, Tada3, Taf1d, Tal1, Tanc1, Tasor2, Tbc1d12, Tbc1d22b, Tbl3, Tcerg1, Tcf3, Tchp, Tcp1, Tdg, Tdrd3, Tef, Tet1, Tex10, Tfam, Tfap2c, Tfdp1, Tgfbr3, Tgfbrap1, Tgif2,
Tgm2, Tgm3, Thbd, Thbs2, Thoc3, Thop1, Thrap3, Thsd7a, Thumpd1, Tia1, Tie1, Timcc, Timm29, Timm50, Tinf2, Tipin, Tjp1, Tle3, Tll1, Tmcc2, Tmem121b, Tmem131, Tmem138, Tmem186, Tmem201,
Tmem215, Tmem39a, Tmem39b, Tmem59, Tmem59l, Tmem63b, Tmem9, Tmtc2, Tnfrsf10b, Tnfsf4, Tnik, Tnpo2, Tom1l1, Tomm40, Tomm5, Tor1aip2, Lcp1, Tpd52l1, Tpd52l2, Tpi1, Tpm1, Tpsg1, Traf4, Trappc4, Trhr,
Trib2, Trim24, Trim27, Trim28, Trim35, Trim36, Trim66, Trmt10a, Trmt6, Tro, Trp53i11, Tsc22d1, Tshz1, Tshz2, Tshz3, Tsn, Tspan13, Tspo, Tspyl4, Tsr1, Tsr2, Ttc3, Ttc4, Ttc8, Ttll12,
Ttyh2, Tuba1b, Tubb3, Tubb4a, Tubb6, Tulp3, Tusc3, Twnk, Twsg1, Txnrd3, Tyms, Tyro3, U2af1, U2af2, Uba1, Uba2, Uba3, Ube2e2, Ube2i, Ube3c, Ubl4a, Ubqln4, Ubr7, Ubtf, Ubxn1, Uhrf1,
Unc119b, Unc5a, Urb1, Usp1, Usp10, Usp11, Usp19, Usp39, Usp40, Usp48, Usp49, Usp6nl, Uspl1, Ust, Utp3, Utp4, Uxs1, Vamp3, Vangl2, Vars1, Vat1l, Vdac1, Vegfb, Vkorc1l1, Vps13a,
Blm, Vps8, Vsig10, Wars1, Wdr12, Wdr13, Wdr18, Wdr36, Wdr43, Wdr46, Wdr55, Wdr6, Wdr70, Wdr74, Wdr75, Wdr77, Wdr82, Wdr89, Wipi1, Wipi2, Wiz, Wsb1, Wt1, Wtap, Wwtr1,
Xpc, Xpo4, Xpot, Yars1, Ybx1, Ybx3, Yrdc, Ywhaq, Zbed4, Zbtb16, Zbtb35, Zbtb47, Zc3h14, Zc3h15, Zc3h7b, Zc3hc1, Zcchc24, Zdhhc23, Zfp2, Zfp24, Zfp280c, Zfp318, Zfp354c, Zfp365, Zfp36l2,
Zfp503, Zfp507, Zfp521, Zfp553, Zfp579, Zfp598, Zfp664, Zfp687, Zfp703, Zfp704, Zfp711, Zfp827, Zfp91, Zfpm1, Zfta, Zkscan1, Zmat3, Zmym2, Zmym3, Zmym4, Zmynd19, ZNF180, Zpr1, Zrsr2

Study: GSE110178
